Organism: Homo sapiens
Source: Enrichr library LINCS L1000 Chem Pert
Set type: genes differentially expressed after treatment with a drug or compound
Resource: https://clue.io/

Up-regulated or higher (8):
APOE, ENC1, ARL4A, ASB4, STXBP1, COPZ1, BOP1, ARID4B

Down-regulated or lower (6):
CD80, CLINT1, GAR1, GRB10, HSPH1, IGFBP1

Set: CPC014 MCF7 6H-hy-11068-10.0
